Organism: Homo sapiens
Source: Enrichr library Gene Perturbations from GEO
Set type: genes differentially expressed after knockdown, knockout, mutation or overexpression of the named gene
Resource: http://www.ncbi.nlm.nih.gov/geo/

Up-regulated or higher (367):
BEND6, MIR15A, FSCN1, MNAT1, PGBD5, EPHX1, ZNF382, ZNF675, ZNF480, RHEX, PTGER4, VAV2, ZNF398, SPICE1, GINS2, PHLPP2, RESF1, EBF3, CCNA1, USP13, SNORD82, NARS2, CHST11, SLC39A14, SLC31A1,
NDUFB6, PSMB6, DDIAS, POLR1HASP, HOMER1, MS4A3, SNORA13, BCL2, CD44, LOC728323, TAS2R14, TAS2R31, ELOVL3, NQO1, SYT11, NSMF, ANKRD12, CEP170, MIR155HG, TBC1D19, OCR1, SLPI, PTPRE, LRRC37B, INPP5A,
MIR181B1, FAM217B, ZNF138, ZNF593, MAML2, MIR646HG, MORN2, DDHD1, RAB38, ADGRE2, CLOCK, HS6ST1, PDE3B, CA8, CTSG, PCGF6, SNORA71D, PEA15, SERPINB8, PDP2, HP, JPX, CDC42EP3, MAP7D3, CLEC5A,
RPAP2, POP4, RBBP9, SCRN3, ANKRD36, CMSS1, PRG2, TNFSF10, TAF2, C18ORF21, TRAM2, RFLNB, RSU1, C15orf61, MTUS1, SNORA74A, SNORD36A, C11orf24, GNG4, MRPL13, BCL11A, CHIC2, DMAC1, AFF2, LOC100130713,
FIRRM, SLC7A11, P2RY2, ESCO2, ST3GAL6, PIK3C2A, NPM3, RYBP, FAM106C, LMLN, SNORD4A, POLE2, SNORD47, CCDC34, CERS5, ZNF681, MTA3, GAS5, RAB27B, SNORD45A, ZNF826P, UBXN8, THBS1, SGO1, ZNF566,
CST7, ZNF429, SLC10A5, SNORD14C, CAPN2, SPHAR, BEND3, SIRAL1, ZNF597, SNORD36B, SNORD13, OSGEPL1, MOK, DNMT3B, TAS2R19, STAB1, MIR186, MCAM, NCALD, SPARC, CCNE2, EBAG9, HACD2, CLN5, ATG2B,
ZNF280C, TAS2R4, WT1-AS, SPRY4, SSBP2, TMEM254, CTSH, ANXA2, ZBTB16, SNORA50A, MMP2, CYB5D1, ASIC1, IL17RA, MT1X, ROPN1L, RDH10, ATP5MC1, FBN2, MRPS11, CCNK, TAS2R20, SNORA23, SEPTIN14P20, MTARC1,
GTF2A2, ATF7IP2, NOL7, CDIN1, PSD3, NCS1, KLRA1P, TNF, NT5DC3, RET, LOC642947, SNORA24, CYB5A, MT1F, ATXN7L1, RNF125, SNORA38B, CA2, SLC20A1, TAF9B, STX2, LHFPL6, SNORD5, SNORD42A, CTNNAL1,
RASAL2, MT2A, DCUN1D4, CCNT1, FYN, HSPA1A, E2F5, PHACTR4, INTS4, CEP170P1, CSPP1, TRIM13, MIMS1, PACRGL, MMP9, DENND11, RAB3C, ZRANB3, MT1G, APOBEC3B, SERF1A, ANXA8, NUDT7, COX16, FAM43A,
KIF15, HERC5, SNORA3A, PRXL2C, CCDC26, VANGL1, RNU4ATAC, FAM117B, EPX, AAK1, FNTB, SNORA20, UBR3, H4C4, FCHSD2, HEBP1, MRC2, TAS2R50, ZNF567, SNORD13P3, VIM, PIK3R4, ERRFI1, ZBTB11, MND1,
NT5DC2, CYTL1, RALGAPA1, GPR85, SACS, SNORD14E, CCDC66, CHAC2, MYO1B, TMTC2, TMED10P1, FBXO16, PARGP1, SNAP29, ELP1, LRRC8C, GNA11, SNORD51, ALMS1, STRADB, TENT5C, NUDT5, FARS2, DCP1B, STS,
C12orf75, RPGRIP1L, ABHD5, GPAM, LGALS1, UFSP2, LRRC8B, UNC5C, SNORD4B, HDC, DCP1A, ARF2P, NETO2, RAD54B, ATP1B1, RPP38, MIR142, FASTKD3, GEMIN5, HIP1, HSPA1B, CD58, SDC2, RNASE2CP, DOCK10,
TRAK2, SHLD2P1, TULP3, DTWD1, MGST3, RNU5A-1, MRPL40, DTYMK, TBL1X, COX5B, RBP4, TULP4, H3C1, ASGR2, NAF1, OSBPL11, LYZ, CTSW, AHNAK, HEXB, DCAF17, FCGR2A, F3, DUSP10, SNORD41,
ZNF805, SNORD58A, ZNF718, RPP40, HYLS1, SND1-IT1, PLXND1, LOC100134822, SNORA16A, RPP21, MRPL35, ZNF737, RNF130, KRR1, DTD2, HAUS1, ZEB1, PPP1R12B, ATMIN, CRTC3, SASS6, CYP1B1, FLJ36840, ZNF708, ZEB2,
VTRNA1-1, CGRRF1, MGST1, ADI1, DTWD2, TAF4B, GSAP, HVCN1, TNFAIP3, PIH1D2, VTRNA1-3, TENT4B, MYO9A, PFKM, ASS1, STAMBPL1, PDP1

Down-regulated or lower (233):
CDK5RAP3, USP17L6P, PLAAT4, TMEM156, SCARNA17, DRAM1, CSK, SNORD115-42, SNORD115-24, ADGRE3, HK3, PKM, GADD45A, FAM20C, LGALS3BP, ARHGAP9, JAML, DEFA4, PAK1, ALAS1, HLA-J, ASRGL1, USP17L20, HLA-B, CTSZ,
CDC42EP4, UBE2M, CXCR2, CD300A, SNORD115-5, CYBA, VLDLR, GFI1B, DUSP6, NAGA, CEBPB, CAMKK1, COXFA4, AZU1, TLDC2, SNORD115-41, GPR160, LAPTM5, ADA, HLA-E, CSF3R, ITPR2, MCEMP1, OAS3, PSMB8,
SNORD115-26, IFI35, RAD23A, SREBF1, SLC8B1, ARHGAP12, SCARNA7, TRIR, SNORA73A, HIC1, HLA-A, PSMC3IP, EEF1AKMT1, PSG8, IFITM10, ADD3, FFAR2, LRG1, PKN1, ASPNAT, TXNIP, GLOD4, CES1, DHRS3, IRAG2,
CFP, SNORD115-1, LAMB3, CLEC11A, ASB2, TMC8, CRISP3, SNORD115-34, PARP14, MYO1F, MGST2, DAPP1, MAPKAPK2, CYBB, MANBA, TGM2, RARB, PFKFB4, SEMA6B, RCSD1, PLEK, MALAT1, SLC44A1, IFNGR1, CXCR4,
CCL2, DDX60L, NDUFA13, IRF1, PSMB10, RPL36AL, APLP2, BPI, STARD4, FGR, TRIM54, FBP1, SNORD115-6, EWSR1, ERAP2, SNORD115-36, PPP1R9B, CD52, S100A8, UIMC1, MERTK, CTSD, RNA28S5, ITGAX, PRDX5,
CD38, ITGAM, UBA7, LINC01001, PIK3CG, SELL, FKBP2, BRI3, GRK6, SNORA21, SLCO5A1, ROR2, SNORD115-12, SNRPN, NCOA3, PSMB9, DEFA3, SNORD115-9, ALOX5AP, SLA, GBP5, PRAM1, FAM107B, METTL5, CASP7,
USP17L9P, SNORD115-7, TNFAIP2, CCDC88B, NCF1, EPAS1, MDK, HLA-G, OGFR, ELOVL6, PADI2, RNU5D-1, AGO1, MICOS10, SERPINB1, B3GNT2, C1RL, LFNG, SNORD115-22, ANXA5, KCNH4, VEGFB, TYK2, HCLS1, PDCD4,
ISY1, SMOX, SNORD115-20, FLOT1, OARD1, ADGRG3, B4GALT1, NDRG1, B2M, PTGS1, CCL24, COTL1, ITGB7, RPS8, CYP4F3, HLA-C, SLC2A5, RGS10, HPCAL1, PLCB2, RGS1, ICAM1, GCA, NLRC4, NCF2,
ARAP1, P4HA1, THEMIS2, PARL, CEBPE, VSIR, ABCA1, ITGA6, STXBP2, RPPH1, CTSS, MRPL2, TMC6, EPB41L4A-AS1, NECTIN1, ELF4, APBB1IP, LGALS9C, SNORD115-29, STING1, SNORD115-39, PADI4, GUSB, BHLHE40, IVNS1ABP,
INSIG2, GM2A, MIR125B1, ABHD2, SNORD115-43, GNG2, LOC653653, CCR1

Gene list: ALOX5AP OE human GSE23702 sample 1566
Study: GSE23702
